# BRD-A51777634_-666_MCF7_24.0_h_10.0_um

Organism: Homo sapiens
Source: Harmonizome dataset LINCS L1000 CMAP Signatures of Differentially Expressed Genes for Small Molecules
Set type: small molecule perturbation
Association: gene-small molecule associations by differential expression of gene following small molecule perturbation
Measurement: gene expression by L1000 assay

Increased expression (164):
HNRNPD, BHLHE40, FAM162A, STC1, ATP1B1, CCL20, PAM, COL11A1, ASPH, PLOD2, EGLN3, KDM3A, VLDLR, PDK1, PERP, PPFIA4, CEACAM5, SLC7A1, CDKN1A, TENT5A, GPNMB, ASNS, TIMP3, TFAP2A, RLF,
NDRG1, YPEL5, INSIG2, CTNNA1, ERBB2, KDM6A, BNIP3L, HMOX1, SH3BGR, VEGFA, PXDN, PHLDA3, INHBA, SULF1, POPDC3, SST, RNASE1, MTHFD2, CXCL8, MAFF, RNASET2, WSB1, HOMER1, HEPH, TIGAR,
NRN1, CD99, ZNF91, SLC75A1, ZMYM2, GDF15, AREG, ENO2, ERO1A, TSC22D3, TGFBI, IGFBP5, HLA-B, GM2A, RIOK3, INHBB, TPI1, MMP12, CEACAM6, PGM1, ATF3, FAM13A, ADM, SLC6A8, 1060P11.3,
TF, ZMAT3, MXI1, TXNRD1, OPN3, S100A4, NEDD9, SLC16A1, TXNIP, LOC100272216, LOX, HECA, AK4, IFI27, COMP, SERPINB1, NUPR1, TNIP1, GTPBP2, SCD, KRT23, SESN1, ACKR3, HILPDA, INSR,
GBE1, TGFA, DARS1, EIF4EBP1, SLC7A11, KRT20, KLF6, COXFA4L2, ALDOC, SPAG4, FBXW7, SCARB1, DUSP4, NR4A2, IGFBP3, NFIL3, SIK1, P4HA2, SOX9, EFNA1, PGK1, MAP1LC3B, DDIT4, ALDOA, MS4A3,
DSP, TNFRSF10B, RNMT, PSAT1, DDB2, AP3S1, S100P, GSN, PKM, PHGDH, SEL1L3, SLC2A3, GOLGA8A, SAT1, SLC2A1, GADD45A, OPTN, PFKP, SLC16A3, LOXL2, TUFT1, NOL3, HK2, LCN2, RPS27L,
TMEM45A, MFAP5, BNIP3, PMEPA1, CA9, GPI, TMCC1, CEACAM7, CERS6, P4HA1, MKNK2, PRTN3, FN1, SLC2A5

Decreased expression (136):
ADH1B, ADISSP, ANPEP, ASPM, ASRGL1, AURKA, BDH1, BIRC5, BUB1, C7, CCL19, CCNA2, CCNB2, CCNF, CD14, CDC20, CDC25A, CDC25B, CDCA3, CDCA8, CDK1, CDKN2C, CDKN3, CENPA, CENPF,
CENPU, CEP55, CKS2, CLU, CX3CR1, CXCL12, DBF4, DDX39A, DEPDC1, DLGAP5, DPH2, DPYD, EFEMP1, ELOVL6, EML3, ESPL1, ESR1, F12, FBP1, FEN1, FJX1, FOXM1, FXYD2, GATA3, GINS2,
GTSE1, H2AC25, H2BC12, H2BC12L, H4C3, HJURP, HMGB2, HMMR, IGFBP4, IGHM, ITGAE, JCHAIN, KIF11, KIF14, KIF18A, KIF18B, KIF20A, KIF22, KIF23, KIF2C, KPNA2, LMNB1, MAD2L1, MCUB, MECOM,
MKI67, MRPL12, MYBL1, NAV2, NCAPH, NEK2, NETO2, NFIB, NHERF1, NHP2, NOP56, NPY1R, ODC1, OIP5, PAFAH1B3, PBK, PIMREG, PLAAT4, PLK1, PODXL, POLE2, PRC1, PRIM1, PSMG1, PTGDS,
PTGER2, PTTG1, RACGAP1, RBBP8, RFC2, RFC3, RGS5, RNASEH2A, RRS1, SFRP1, SMC2, SMC4, SPC25, SPON1, SRSF6, STMN1, SUV39H1, TACC3, TFPI2, TIMELESS, TMPO, TNC, TOP2A, TPBG, TPX2,
TRIP13, TRMT5, TROAP, TSPAN4, TTK, UBE2C, UBE2S, UCP2, UGCG, VCAN, ZWINT
